# alprostadil-6555

Organism: Homo sapiens
Source: Harmonizome dataset CMAP Signatures of Differentially Expressed Genes for Small Molecules
Set type: small molecule perturbation
Association: gene-small molecule associations by differential expression of gene following small molecule perturbation
Measurement: gene expression by microarray

Increased expression (99):
- PCDH7 (protocadherin 7)
- AEN (apoptosis enhancing nuclease)
- EPHA1 (EPH receptor A1)
- PLEKHG3 (pleckstrin homology and RhoGEF domain containing G3)
- HAP1 (huntingtin associated protein 1)
- IL11 (interleukin 11)
- SIVA1 (SIVA1 apoptosis inducing factor)
- TRIM29 (tripartite motif containing 29)
- CD55 (CD55 molecule (Cromer blood group))
- TSC22D4 (TSC22 domain family member 4)
- LIMK1 (LIM domain kinase 1)
- TBL1X (transducin beta like 1 X-linked)
- H3C8 (H3 clustered histone 8)
- TNFSF15 (TNF superfamily member 15)
- BAZ1B (bromodomain adjacent to zinc finger domain 1B)
- PHLDA3 (pleckstrin homology like domain family A member 3)
- IL33R (interleukin 33 receptor)
- PIK3R1 (phosphoinositide-3-kinase regulatory subunit 1)
- C1orf116 (chromosome 1 open reading frame 116)
- ELOVL6 (ELOVL fatty acid elongase 6)
- KCNN1 (potassium calcium-activated channel subfamily N member 1)
- ISG20 (interferon stimulated exonuclease gene 20)
- TXNRD3 (thioredoxin reductase 3)
- CREM (cAMP responsive element modulator)
- MAP3K5 (mitogen-activated protein kinase kinase kinase 5)
- NPEPL1 (aminopeptidase like 1)
- PPP2R3B (protein phosphatase 2 regulatory subunit B''beta)
- SUGP1 (SURP and G-patch domain containing 1)
- GMEB1 (glucocorticoid modulatory element binding protein 1)
- PBXIP1 (PBX homeobox interacting protein 1)
- TBC1D19 (TBC1 domain family member 19)
- AKAP12 (A-kinase anchoring protein 12)
- EPAS1 (endothelial PAS domain protein 1)
- VAMP2 (vesicle associated membrane protein 2)
- MAP2K5 (mitogen-activated protein kinase kinase 5)
- GTPBP4 (GTP binding protein 4)
- SIPA1L3 (signal induced proliferation associated 1 like 3)
- TRMT2A (tRNA methyltransferase 2A)
- ST3GAL5 (ST3 beta-galactoside alpha-2,3-sialyltransferase 5)
- DMBT1 (deleted in malignant brain tumors 1)
- ARL14 (ARF like GTPase 14)
- AMDHD2 (amidohydrolase domain containing 2)
- SERPINB3 (serpin family B member 3)
- CTH (cystathionine gamma-lyase)
- ANGPTL4 (angiopoietin like 4)
- SYNJ1 (synaptojanin 1)
- STC1 (stanniocalcin 1)
- BLTP3B (bridge-like lipid transfer protein family member 3B)
- GABBR2 (gamma-aminobutyric acid type B receptor subunit 2)
- EFNA3 (ephrin A3)
- PIDD1 (p53-induced death domain protein 1)
- NCOA2 (nuclear receptor coactivator 2)
- GIT2 (GIT ArfGAP 2)
- TINAGL1 (tubulointerstitial nephritis antigen like 1)
- FBXW7 (F-box and WD repeat domain containing 7)
- B3GAT3 (beta-1,3-glucuronyltransferase 3)
- CLN8 (CLN8 transmembrane ER and ERGIC protein)
- PTHLH (parathyroid hormone like hormone)
- SCD (stearoyl-CoA desaturase)
- PTGES (prostaglandin E synthase)
- DUSP1 (dual specificity phosphatase 1)
- KRT17 (keratin 17)
- GRM1 (glutamate metabotropic receptor 1)
- HBEGF (heparin binding EGF like growth factor)
- SMOX (spermine oxidase)
- FUT1 (fucosyltransferase 1 (H blood group))
- ARHGAP26 (Rho GTPase activating protein 26)
- LMNB1 (lamin B1)
- GTF3C5 (general transcription factor IIIC subunit 5)
- TCF4 (transcription factor 4)
- MIA2 (MIA SH3 domain ER export factor 2)
- OAS1 (2'-5'-oligoadenylate synthetase 1)
- CSNK1E (casein kinase 1 epsilon)
- PC (pyruvate carboxylase)
- S100P (S100 calcium binding protein P)
- HOXC10 (homeobox C10)
- IL6 (interleukin 6)
- SAMD4A (sterile alpha motif domain containing 4A)
- IL1R2 (interleukin 1 receptor type 2)
- RALGPS2 (Ral GEF with PH domain and SH3 binding motif 2)
- ANXA10 (annexin A10)
- MAP7 (microtubule associated protein 7)
- MXD4 (MAX dimerization protein 4)
- PLEKHM2 (pleckstrin homology and RUN domain containing M2)
- FABP4 (fatty acid binding protein 4)
- URI1 (URI1 prefoldin like chaperone)
- GRK2 (G protein-coupled receptor kinase 2)
- GPRC5A (G protein-coupled receptor class C group 5 member A)
- ZNF76 (zinc finger protein 76)
- CSGALNACT1 (chondroitin sulfate N-acetylgalactosaminyltransferase 1)
- PTGS2 (prostaglandin-endoperoxide synthase 2)
- SPTLC2 (serine palmitoyltransferase long chain base subunit 2)
- ITGB5 (integrin subunit beta 5)
- PKP1 (plakophilin 1)
- APBB1 (amyloid beta precursor protein binding family B member 1)
- AQP3 (aquaporin 3 (Gill blood group))
- GALNT12 (polypeptide N-acetylgalactosaminyltransferase 12)
- BRD4 (bromodomain containing 4)
- RAB2A (RAB2A, member RAS oncogene family)

Decreased expression (99):
- SMG1 (SMG1 nonsense mediated mRNA decay associated PI3K related kinase)
- MUC3B (mucin 3B, cell surface associated)
- ZNF385D (zinc finger protein 385D)
- RNF146 (ring finger protein 146)
- GPRIN2 (G protein regulated inducer of neurite outgrowth 2)
- NFIX (nuclear factor I X)
- SCGB2A2 (secretoglobin family 2A member 2)
- SULT1B1 (sulfotransferase family 1B member 1)
- SERGEF (secretion regulating guanine nucleotide exchange factor)
- CLDN14 (claudin 14)
- CNNM1 (cyclin and CBS domain divalent metal cation transport mediator 1)
- ENTPD5 (ectonucleoside triphosphate diphosphohydrolase 5)
- ANP32A-IT1 (ANP32A intronic transcript 1)
- GTF2I (general transcription factor IIi)
- PARPBP (PARP1 binding protein)
- LMTK1 (lemur tail kinase 1)
- KIAA1549L (KIAA1549 like)
- ABCA5 (ATP binding cassette subfamily A member 5)
- COBL (cordon-bleu WH2 repeat protein)
- SERPINE1 (serpin family E member 1)
- NDNF (neuron derived neurotrophic factor)
- SLC25A21 (solute carrier family 25 member 21)
- PRICKLE3 (prickle planar cell polarity protein 3)
- PLK2 (polo like kinase 2)
- PIGZ (phosphatidylinositol glycan anchor biosynthesis class Z (Gwada blood group))
- IFNB1 (interferon beta 1)
- DYRK3 (dual specificity tyrosine phosphorylation regulated kinase 3)
- PRF1 (perforin 1)
- TUT1 (terminal uridylyl transferase 1, U6 snRNA-specific)
- CORO1A (coronin 1A)
- PLAG1 (PLAG1 zinc finger)
- VPS11 (VPS11 core subunit of CORVET and HOPS complexes)
- LOC100286895 (cell division cycle 27 homolog pseudogene)
- SLC25A40 (solute carrier family 25 member 40)
- AMT (aminomethyltransferase)
- ITGA10 (integrin subunit alpha 10)
- CCP110 (centriolar coiled-coil protein 110)
- GPR3 (G protein-coupled receptor 3)
- FLT4 (fms related receptor tyrosine kinase 4)
- RGS20 (regulator of G protein signaling 20)
- INCENP (inner centromere protein)
- CAMKMT (calmodulin-lysine N-methyltransferase)
- GPR21 (G protein-coupled receptor 21)
- SLN (sarcolipin)
- TTLL7 (tubulin tyrosine ligase like 7)
- CYB5R2 (cytochrome b5 reductase 2)
- ZFHX2 (zinc finger homeobox 2)
- CLIP4 (CAP-Gly domain containing linker protein family member 4)
- HOXC4 (homeobox C4)
- CAND2 (cullin associated and neddylation dissociated 2 (putative))
- OR7E156P (olfactory receptor family 7 subfamily E member 156 pseudogene)
- KIZ (kizuna centrosomal protein)
- MT1M (metallothionein 1M)
- SLC9A7 (solute carrier family 9 member A7)
- NYNRIN (NYN domain and retroviral integrase containing)
- SLC46A3 (solute carrier family 46 member 3)
- PCDHGB5 (protocadherin gamma subfamily B, 5)
- MANBA (mannosidase beta)
- CDADC1 (cytidine and dCMP deaminase domain containing 1)
- B4GALNT1 (beta-1,4-N-acetyl-galactosaminyltransferase 1)
- NR1D2 (nuclear receptor subfamily 1 group D member 2)
- ZNF34 (zinc finger protein 34)
- GCNT2 (glucosaminyl (N-acetyl) transferase 2 (I blood group))
- MBTPS2 (membrane bound transcription factor peptidase, site 2)
- ADAMTS3 (ADAM metallopeptidase with thrombospondin type 1 motif 3)
- ERN2 (endoplasmic reticulum to nucleus signaling 2)
- ARRB2 (arrestin beta 2)
- GNA13 (G protein subunit alpha 13)
- PADI1 (peptidyl arginine deiminase 1)
- ACTG2 (actin gamma 2, smooth muscle)
- KLHL25 (kelch like family member 25)
- RNF38 (ring finger protein 38)
- RNF2 (ring finger protein 2)
- CBX4 (chromobox 4)
- TAF13 (TATA-box binding protein associated factor 13)
- EXOC5 (exocyst complex component 5)
- KRT86 (keratin 86)
- CCL22 (C-C motif chemokine ligand 22)
- MUL1 (mitochondrial E3 ubiquitin protein ligase 1)
- NPY1R (neuropeptide Y receptor Y1)
- LRRK1 (leucine rich repeat kinase 1)
- CCN2 (cellular communication network factor 2)
- ADPRM (ADP-ribose/CDP-alcohol diphosphatase, manganese dependent)
- GARRE1 (granule associated Rac and RHOG effector 1)
- MDFI (MyoD family inhibitor)
- LSM14B (LSM family member 14B)
- H3C3 (H3 clustered histone 3)
- MMP13 (matrix metallopeptidase 13)
- C9orf40 (chromosome 9 open reading frame 40)
- PRR4 (proline rich 4)
- SETBP1 (SET binding protein 1)
- BAHCC1 (BAH domain and coiled-coil containing 1)
- BEX1 (brain expressed X-linked 1)
- GALK1 (galactokinase 1)
- IFNA14 (interferon alpha 14)
- ZNF573 (zinc finger protein 573)
- GNL3LP1 (G protein nucleolar 3 like pseudogene 1)
- DNAJC28 (DnaJ heat shock protein family (Hsp40) member C28)
- FAR2 (fatty acyl-CoA reductase 2)
